BRD-A76528577_-666_HEPG2_6.0_h_10.0_um
Homo sapiens, Harmonizome dataset LINCS L1000 CMAP Signatures of Differentially Expressed Genes for Small Molecules

Set type: small molecule perturbation
Association: gene-small molecule associations by differential expression of gene following small molecule perturbation
Measurement: gene expression by L1000 assay

Increased expression (60):
- 1060P11.3
- ACTN1 (actinin alpha 1)
- ARG2 (arginase 2)
- BID (BH3 interacting domain death agonist)
- BIK (BCL2 interacting killer)
- BRD4 (bromodomain containing 4)
- CCN1 (cellular communication network factor 1)
- CCN2 (cellular communication network factor 2)
- CD9 (CD9 molecule)
- CHIC2 (cysteine rich hydrophobic domain 2)
- CLC (Charcot-Leyden crystal galectin)
- COL1A1 (collagen type I alpha 1 chain)
- CSTA (cystatin A)
- CXCL8 (C-X-C motif chemokine ligand 8)
- DYRK3 (dual specificity tyrosine phosphorylation regulated kinase 3)
- EPAS1 (endothelial PAS domain protein 1)
- F2RL1 (F2R like trypsin receptor 1)
- FHL1 (four and a half LIM domains 1)
- FN1 (fibronectin 1)
- FOLR1 (folate receptor alpha)
- FOSL1 (FOS like 1, AP-1 transcription factor subunit)
- FSCN1 (fascin actin-bundling protein 1)
- GBE1 (1,4-alpha-glucan branching enzyme 1)
- GBP1 (guanylate binding protein 1)
- GSN (gelsolin)
- HSPA6 (heat shock protein family A (Hsp70) member 6)
- HSPH1 (heat shock protein family H (Hsp110) member 1)
- IKZF1 (IKAROS family zinc finger 1)
- IL7R (interleukin 7 receptor)
- ISG20 (interferon stimulated exonuclease gene 20)
- JAG1 (jagged canonical Notch ligand 1)
- KLF4 (KLF transcription factor 4)
- KRT14 (keratin 14)
- KRT5 (keratin 5)
- KRT6A (keratin 6A)
- KRT6B (keratin 6B)
- LAMP3 (lysosome associated membrane protein 3)
- LOX (lysyl oxidase)
- MAFF (MAF bZIP transcription factor F)
- MICALL1 (MICAL like 1)
- MLLT11 (MLLT11 transcription factor 7 cofactor)
- MT1G (metallothionein 1G)
- OAS2 (2'-5'-oligoadenylate synthetase 2)
- PALLD (palladin, cytoskeletal associated protein)
- PEA15 (proliferation and apoptosis adaptor protein 15)
- RGCC (regulator of cell cycle)
- RHOB (ras homolog family member B)
- S100A2 (S100 calcium binding protein A2)
- SAT1 (spermidine/spermine N1-acetyltransferase 1)
- SELE (selectin E)
- SERPINE1 (serpin family E member 1)
- SGK1 (serum/glucocorticoid regulated kinase 1)
- SHB (SH2 domain containing adaptor protein B)
- SOX4 (SRY-box transcription factor 4)
- THBS1 (thrombospondin 1)
- TIMP3 (TIMP metallopeptidase inhibitor 3)
- TM4SF1 (transmembrane 4 L six family member 1)
- TUBA1A (tubulin alpha 1a)
- TXNDC9 (thioredoxin domain containing 9)
- WSB2 (WD repeat and SOCS box containing 2)

Decreased expression (50):
C1S, IMPA2, TSPAN3, RHOBTB3, AGT, ABCA8, PDZK1, CHST12, TSPAN8, PSMD2, PON2, IFITM2, PSPH, ZNF586, CEBPA, KANK2, GPER1, ITM2A, TAC1, HBB, SEMA5A, CDC20, KIAA0485, ADGRG2, DNMT3B,
SLC16A6, XYLT1, NEAT1, CCND2, ID1, MSRB2, PXMP2, PLAAT4, TARBP1, ADAM10, SLC4A4, FGFR3, NHERF1, PAPSS2, CXCL12, IGL, IGLV3-19, TMEM255A, GATM, IGLJ3, BAMBI, SPINK1, ZIC1, MAOB, KRT19
